indometacin-452
Homo sapiens, Harmonizome dataset CMAP Signatures of Differentially Expressed Genes for Small Molecules

Set type: small molecule perturbation
Association: gene-small molecule associations by differential expression of gene following small molecule perturbation
Measurement: gene expression by microarray

Increased expression (98):
- BMP7 (bone morphogenetic protein 7)
- RUNX1 (RUNX family transcription factor 1)
- TMC6 (transmembrane channel like 6)
- JUN (Jun proto-oncogene, AP-1 transcription factor subunit)
- SFN (stratifin)
- LUZP1 (leucine zipper protein 1)
- CBX6 (chromobox 6)
- PPP2R3A (protein phosphatase 2 regulatory subunit B''alpha)
- CD58 (CD58 molecule)
- CACNG4 (calcium voltage-gated channel auxiliary subunit gamma 4)
- EMC1 (ER membrane protein complex subunit 1)
- PML (PML nuclear body scaffold)
- DNAJB14 (DnaJ heat shock protein family (Hsp40) member B14)
- AFG2B (AAA ATPase AFG2B)
- WDR46 (WD repeat domain 46)
- RPS2 (ribosomal protein S2)
- CDKN1A (cyclin dependent kinase inhibitor 1A)
- TRPC1 (transient receptor potential cation channel subfamily C member 1)
- HP1BP3 (heterochromatin protein 1 binding protein 3)
- SREBF1 (sterol regulatory element binding transcription factor 1)
- TMED7 (transmembrane p24 trafficking protein 7)
- CROT (carnitine O-octanoyltransferase)
- SSPN (sarcospan)
- HBEGF (heparin binding EGF like growth factor)
- AKR1C3 (aldo-keto reductase family 1 member C3)
- HS3ST3A1 (heparan sulfate-glucosamine 3-sulfotransferase 3A1)
- OVGP1 (oviductal glycoprotein 1)
- DHX9 (DExH-box helicase 9)
- CEBPD (CCAAT enhancer binding protein delta)
- ZC3H13 (zinc finger CCCH-type containing 13)
- LRP1 (LDL receptor related protein 1)
- KTN1 (kinectin 1)
- EGFR (epidermal growth factor receptor)
- B4GALT1 (beta-1,4-galactosyltransferase 1)
- CASP7 (caspase 7)
- SIAH2 (siah E3 ubiquitin protein ligase 2)
- MYL10 (myosin light chain 10)
- GNA11 (G protein subunit alpha 11)
- ANGPTL4 (angiopoietin like 4)
- STAG1 (STAG1 cohesin complex component)
- RBM10 (RNA binding motif protein 10)
- TSPAN32 (tetraspanin 32)
- SLC7A1 (solute carrier family 7 member 1)
- FKBP1A (FKBP prolyl isomerase 1A)
- TNFRSF21 (TNF receptor superfamily member 21)
- TOB2 (transducer of ERBB2, 2)
- DPP4 (dipeptidyl peptidase 4)
- ZC3H12A (zinc finger CCCH-type containing 12A)
- PADI1 (peptidyl arginine deiminase 1)
- RITA1 (RBPJ interacting and tubulin associated 1)
- ITGB5 (integrin subunit beta 5)
- CWF19L1 (CWF19 like cell cycle control factor 1)
- LYPD3 (LY6/PLAUR domain containing 3)
- PTGER2 (prostaglandin E receptor 2)
- AK2 (adenylate kinase 2)
- FABP4 (fatty acid binding protein 4)
- INTS15 (integrator complex subunit 15)
- USF2 (upstream transcription factor 2, c-fos interacting)
- PISD (phosphatidylserine decarboxylase)
- FAM222B (family with sequence similarity 222 member B)
- OTUD4 (OTU deubiquitinase 4)
- AMBRA1 (autophagy and beclin 1 regulator 1)
- EMC9 (ER membrane protein complex subunit 9)
- FAF1 (Fas associated factor 1)
- FKBPL (FKBP prolyl isomerase like)
- ARMC7 (armadillo repeat containing 7)
- TSKU (tsukushi, small leucine rich proteoglycan)
- IFRD1 (interferon related developmental regulator 1)
- PPP4C (protein phosphatase 4 catalytic subunit)
- HIRIP3 (HIRA interacting protein 3)
- ZNF768 (zinc finger protein 768)
- FAM89B (family with sequence similarity 89 member B)
- AMIGO2 (adhesion molecule with Ig like domain 2)
- ZBTB40 (zinc finger and BTB domain containing 40)
- RARG (retinoic acid receptor gamma)
- CD2BP2 (CD2 cytoplasmic tail binding protein 2)
- DECR2 (2,4-dienoyl-CoA reductase 2)
- SLC4A2 (solute carrier family 4 member 2)
- PRKX (protein kinase cAMP-dependent X-linked catalytic subunit)
- CDR2L (cerebellar degeneration related protein 2 like)
- RPLP2 (ribosomal protein lateral stalk subunit P2)
- ATG13 (autophagy related 13)
- TMEM158 (transmembrane protein 158)
- NDRG2 (NDRG family member 2)
- CHST11 (carbohydrate sulfotransferase 11)
- CIITA (class II major histocompatibility complex transactivator)
- CHAC1 (ChaC glutathione specific gamma-glutamylcyclotransferase 1)
- JMJD4 (jumonji domain containing 4)
- SPTBN1 (spectrin beta, non-erythrocytic 1)
- PLIN2 (perilipin 2)
- LPIN1 (lipin 1)
- NBL1 (NBL1, DAN family BMP antagonist)
- PLEKHO2 (pleckstrin homology domain containing O2)
- USP20 (ubiquitin specific peptidase 20)
- QTRT1 (queuine tRNA-ribosyltransferase catalytic subunit 1)
- CITED2 (Cbp/p300 interacting transactivator with ED-rich tail 2)
- RIPPLY3 (ripply transcriptional repressor 3)
- TADA3 (transcriptional adaptor 3)

Decreased expression (99):
CA9, LMTK2, MYNN, DNASE1L2, TAS2R14, NPTX1, GPR27, KRT85, FCGR1BP, VSIG4, KCNE1, MC5R, PLK2, APOD, MANSC1, CHGB, NTSR1, SETDB1, LOC441601, DENND6B, GCNT1, HCRTR2, SIGLEC5, NLK, NELL2,
RBM4B, ART3, PRKCE, RLBP1, NCF2, CEBPE, ITGA5, PLAC1, CHRM5, DAGLA, FZD8, TENT5C, CYP2C19, LYRM9, TRIM66, ASCC1, GAPDHS, TRIM45, LGALS4, NTNG1, GUCA2A, CPB1, MTERF4, SPP2, GDF3,
IFNA17, P2RY6, SEMA7A, SLC6A4, CD2, NDN, COLEC12, IL10RA, CA6, COL5A2, PENK, CHRNA6, CCN2, WDR62, PALM, THNSL2, IGFLR1, TNFSF8, SERPINA3, PTPN7, P2RY4, BCAS4, INHBC, THBS2, MAGEC1,
APOBEC1, RASL10A, STX5, CRYBB2P1, OR12D3, LOC440792, HIVEP3, SLCO2A1, PNOC, MPPED1, IL22RA1, N4BP3, TNFSF18, NXPH3, HS3ST2, CHRM4, KIR2DL3, ETV7, ADRA2B, SLC31A2, PPP1R17, TMPRSS5, ZBED2, KLHL25
